Organism: Homo sapiens
Source: Harmonizome dataset Tahoe Therapeutics Tahoe 100M Perturbation Atlas
Set type: drug perturbation
Association: gene-drug perturbation associations by differential expression of gene following drug perturbation
Measurement: gene expression by RNA-seq

Increased expression (100):
- COL6A3 (collagen type VI alpha 3 chain)
- SERPINE1 (serpin family E member 1)
- MYH9 (myosin heavy chain 9)
- STC1 (stanniocalcin 1)
- MAP4K4 (mitogen-activated protein kinase kinase kinase kinase 4)
- ACTG1 (actin gamma 1)
- HLA-B (major histocompatibility complex, class I, B)
- EEF2 (eukaryotic translation elongation factor 2)
- MYO10 (myosin X)
- B2M (beta-2-microglobulin)
- TIMP1 (TIMP metallopeptidase inhibitor 1)
- DCBLD2 (discoidin, CUB and LCCL domain containing 2)
- CD59 (CD59 molecule (CD59 blood group))
- SMAD3 (SMAD family member 3)
- NALF1 (NALCN channel auxiliary factor 1)
- LOC112694756 (uncharaterized LOC112694756)
- CD44 (CD44 molecule (IN blood group))
- SPARC (secreted protein acidic and cysteine rich)
- EXT1 (exostosin glycosyltransferase 1)
- NAV1 (neuron navigator 1)
- HIVEP2 (HIVEP zinc finger 2)
- COL1A2 (collagen type I alpha 2 chain)
- TRIO (trio Rho guanine nucleotide exchange factor)
- MSN (moesin)
- RUNX1 (RUNX family transcription factor 1)
- FAM13A (family with sequence similarity 13 member A)
- NDRG1 (N-myc downstream regulated 1)
- MAP1B (microtubule associated protein 1B)
- LAMC1 (laminin subunit gamma 1)
- PLOD2 (procollagen-lysine,2-oxoglutarate 5-dioxygenase 2)
- AGAP1 (ArfGAP with GTPase domain, ankyrin repeat and PH domain 1)
- VEGFA (vascular endothelial growth factor A)
- MACF1 (microtubule actin crosslinking factor 1)
- FRMD6 (FERM domain containing 6)
- NCOR2 (nuclear receptor corepressor 2)
- HIPK2 (homeodomain interacting protein kinase 2)
- LDHA (lactate dehydrogenase A)
- MT2A (metallothionein 2A)
- COL5A3 (collagen type V alpha 3 chain)
- TMSB4X (thymosin beta 4 X-linked)
- CALM1 (calmodulin 1)
- MPRIP (myosin phosphatase Rho interacting protein)
- FAT1 (FAT atypical cadherin 1)
- PALM2AKAP2 (PALM2 and AKAP2 fusion)
- SPTBN1 (spectrin beta, non-erythrocytic 1)
- TNS1 (tensin 1)
- HNRNPA1 (heterogeneous nuclear ribonucleoprotein A1)
- HLA-A (major histocompatibility complex, class I, A)
- FLNA (filamin A)
- CALU (calumenin)
- NFE2L1 (NFE2 like bZIP transcription factor 1)
- SFTPA2 (surfactant protein A2)
- WWTR1 (WW domain containing transcription regulator 1)
- RPL3 (ribosomal protein L3)
- SH3PXD2A (SH3 and PX domains 2A)
- ARHGAP22 (Rho GTPase activating protein 22)
- ITGA11 (integrin subunit alpha 11)
- SRRM2 (serine/arginine repetitive matrix 2)
- CALR (calreticulin)
- MGAT5 (alpha-1,6-mannosylglycoprotein 6-beta-N-acetylglucosaminyltransferase)
- NONO (non-POU domain containing octamer binding)
- PPFIBP1 (PPFIB scaffold protein 1)
- SEPTIN9 (septin 9)
- LOXL2 (lysyl oxidase like 2)
- APP (amyloid beta precursor protein)
- FOXP1 (forkhead box P1)
- MARCKS (myristoylated alanine rich protein kinase C substrate)
- TNIP1 (TNFAIP3 interacting protein 1)
- MICAL2 (microtubule associated monooxygenase, calponin and LIM domain containing 2)
- SLC2A3 (solute carrier family 2 member 3)
- ANXA2 (annexin A2)
- EEF1G (eukaryotic translation elongation factor 1 gamma)
- HSPA8 (heat shock protein family A (Hsp70) member 8)
- NFKBIZ (NFKB inhibitor zeta)
- NIBAN2 (niban apoptosis regulator 2)
- KLF12 (KLF transcription factor 12)
- CAP1 (cyclase associated actin cytoskeleton regulatory protein 1)
- BHLHE40 (basic helix-loop-helix family member e40)
- NAP1L1 (nucleosome assembly protein 1 like 1)
- ITGA5 (integrin subunit alpha 5)
- EIF1 (eukaryotic translation initiation factor 1)
- SON (SON DNA and RNA binding protein)
- TLN1 (talin 1)
- HLA-C (major histocompatibility complex, class I, C)
- BRD2 (bromodomain containing 2)
- FTH1 (ferritin heavy chain 1)
- ACTN1 (actinin alpha 1)
- HNRNPA2B1 (heterogeneous nuclear ribonucleoprotein A2/B1)
- DYNC1H1 (dynein cytoplasmic 1 heavy chain 1)
- COL5A1 (collagen type V alpha 1 chain)
- PKM (pyruvate kinase M1/2)
- DST (dystonin)
- LMNA (lamin A/C)
- STARD13 (StAR related lipid transfer domain containing 13)
- SMTN (smoothelin)
- SAMD4A (sterile alpha motif domain containing 4A)
- TPM3 (tropomyosin 3)
- CREB3L2 (cAMP responsive element binding protein 3 like 2)
- WLS (Wnt ligand secretion mediator)
- KTN1 (kinectin 1)

Decreased expression (100):
HSPA5, PRKG1, ADAMTS6, INHBA, PAPPA, GAPDH, OXR1, ABI3BP, MMP1, GREM1, FN1, ADGRB3, ADAMTS12, GBE1, SLC8A1, COL6A1, MMAB, AHNAK, MMP12, HSP90B1, PITPNC1, CXCL8, HERC4, TM4SF1, ROBO2,
GOLGA4, SEMA5A, HMGA2, REV3L, NCKAP5, ERO1A, EFCAB13, TTC23L, DIAPH2, PDIA3, TMEM165, RAI14, COL5A2, KCNMA1, TTC3, FRMPD4, PDE4D, SLC16A3, TMEM263, SBF2, ADAMTS16, VCAN, RAB5A, SPDYA, WSB1,
PRRX1, SUPT3H, COL8A1, LMAN1, DDR2, COL6A2, GPATCH2L, SAMD3, NBEAL1, GOLGB1, H1-0, SEC31A, CDH13, PGM3, MAP4, ASCC3, FNDC3A, MBD5, LOX, EMP1, VIM, AP3B1, AFF3, MEIS1, ANKHD1,
DNER, ITGA1, MON2, ZSWIM6, VCL, SGIP1, SRP54, NREP, ZCCHC7, EGFR, MYSM1, PHF3, COG6, ARID4B, RPS6, LCORL, RBMS3, FBN2, RAB1A, HDLBP, APPBP2, CFDP1, NABP1, RAD51B, P4HB

Gene set: Riluzole hydrochloride_hTERT-HPNE
Riluzole hydrochloride perturbation in hTERT-HPNE cell line (Tahoe Therapeutics)
